Gene list: decitabine DB01262 human GSE29077 sample 2548
Species: Homo sapiens
Database: Enrichr library Drug Perturbations from GEO
Study: GSE29077
Set type: genes differentially expressed after treatment with a drug or compound
Resource: http://www.ncbi.nlm.nih.gov/geo/

Up-regulated or higher (316):
SNF8 EIF1 CBX3 ACOT9 ECT2 GAGE3 LTN1 DRC9 EMC7 BOLA2 LAMB3 CDK7 NME1 CFAP298 EIF3G LRPPRC DDX5 SPINT2 MCUR1 PPP2CB DMTF1 MTCH1 LRIF1 EIF3D ADM
ATF4 ZNF573 POMP YTHDF3 PPP1R11 UFC1 HDAC9 ANXA2P2 SMNDC1 EGR1 ATP5MG CDIPT IMPDH2 GPRC5A MRPL42 SPCS1 SEC61B BIRC2 FOXD1 TFPI2 TIMP1 USP11 RPL24 NEDD4 PRR13
POLR2B RPL23A AKAP12 DYNLL1 ELOB EIF3CL DSP ZNHIT6 EBAG9 TIGAR TMSB4X CCT3 EIF4A2 ATP5MJ TUBA3D NRIP1 RPS29 EIF3J AMIGO2 UPF3B FTH1P5 YRDC FAU NME1-NME2 MXRA7
HLA-C HSPB1 NIP7 ODC1 INTS8 C19orf53 TBPL1 FLNC EIF1B SRP9 PSMD2 COX7A2 UTP6 RPL37 GNG5 SUPT16H NUAK2 MYL12B DAZL NCOA4 IER5 UCHL1 RPL36A NUP107 ATG101
H2BC12 TM9SF2 TAF5 CNIH1 CSTB LSR NOC3L ZNF45 NXT2 ADNP NDUFS5 PSMD8 PLAC8 USP1 HARS1 RPL26L1 CD9 MYL12A RPS15 NCBP2 ATP6V1H PGRMC1 KLF2 DDX27 UBC
PROCR TUBA3C ITGAV EIF3I SGK1 BIRC3 PSMB4 RPP40 NDUFB1 RPL27 ISCU TRMT112 GPX1 SMG9 GOLT1B TMSB10 SERINC1 KATNA1 RPL8 RPS20 MAEA H2BC12L RB1CC1 ZFP30 UBL5
CIAO2B PSMA6 RHOB DIMT1 UFD1 PARK7 CAPNS1 TPT1 RBM4 TBCB SPAG9 SEH1L TUBB2B IER3 ATP5MF DAD1 SNU13 TGIF1 CSNK2B SNRPG ELOC PCID2 CRY1 C11ORF48 DDX47
RPS12 DKK1 IER2 TPD52L2 RBM25 FAM8A1 PLIN3 ZMPSTE24 YTHDF2 HLA-A RABGEF1 COX6B1 LUC7L3 BYSL SCHIP1 RNF4 GAGE12E ATP5F1E DENR ZNF146 RAP1B RRS1 PLCB4 NGRN KRR1
SLCO1B3 TAF11 PSMB1 EZR KARS1 NELFE XPO1 ZNF410 SAP18 IFRD1 FHL2 TAF10 LIMA1 NUP153 JPT1 SCAF8 RHOA RBM7 RPF1 NEDD8 SMG1P2 DDX43 ARL14 UTP18 ZNF140
PSMB3 CCT2 GAGE8 NDUFA13 S100A10 CCN2 DIABLO COXFA4 RPS14P3 MAGEB2 TSG101 SNAPC1 ARPC2 CHCHD2 SAT1 PLK2 HOXC6 RPS5 RPS27 SERF2 EIF3B PNRC2 TAF9 NOSIP CCN1
PPP2CA ARF4 MYBL1 GTF2A2 PTX3 TJP2 MOB4 OFD1 CDK2AP1 DDX21 SINHCAF LYSET POLR2K BMI1 DRG1 UBE2S ERCC1 MMADHC RNMT BCAP31 RPS27L OSTM1 COQ10B UBA52 SFN
MT1E RBM22 RCOR1 TRIP12 RAB5IF HMGN3 SNRPC ATF1 STOML2 RPS3 RPLP2 MYL6 MOK FTL RPL28 CDO1 TERF2IP RPL19 AMOTL2 EXOSC9 CCT4 RPS18 XAGE1B FBXL12 ORMDL2
PTTG1IP NOL7 VPS26A DUSP6 MAFF RPL35 MORF4 UFM1 BCL10 DSG2 CKS1B SUMO3 ARPC3 KRT18 PLAUR LOC100505584

Down-regulated or lower (284):
AARS1, ACADM, ACOT7, ACTB, ACTN4, AHNAK2, AMZ2, ANP32B, ANXA1, APLP2, ASNS, ASPH, ATP5MC3, ATP5ME, ATP5PB, ATP5PF, ATP5PO, ATRAID, AXL, BAG3, BEX3, BLOC1S5, BNIP3, C2CD5, C6orf62,
CACYBP, CALM1, CAPN2, CAPZA1, CBX1, CCNA2, CCNB2, CCNG1, CCNI, CD59, CETN3, CFL1, CHMP3, CHPT1, CLIC1, CNBP, COMMD8, COX5A, CPNE3, CRYZ, CTAG1A, CTBP1, CTCFL, CTNNAL1, CUEDC2,
CYC1, CYFIP1, DAZAP1, DBF4, DBI, DDIT4, DEK, DERA, DHFR, DNAAF5, DSTN, DYNC1I2, ECI2, EDF1, EEF1B2, EFR3A, EI24, EID1, EIF1AX, EIF3L, EMP1, ENO1, ERH, FAM216A, FAM3C,
FDFT1, FOSL1, FZD6, G0S2, GAGE12C, GAPDH, GARS1, GCLM, GCSHP5, GGCT, GGH, GINS1, GLDC, GLO1, GMNN, GNG10, GTF2IP1, GYG1, H2AZ1, H3P6, HACD3, HDAC1, HDAC2, HDGF, HMGA2,
HMGB1, HMGB2, HNRNPA1L2, HNRNPA1P10, HNRNPA2B1, HNRNPH2, HPF1, HPRT1, HS3ST3A1, HSD17B4, HSP90AB1, HSPA1A, HSPA1B, HSPA8, HSPD1, HSPE1, IARS1, ID1, IDH1, INPP5A, INSIG1, IRAK1, ISOC1, ITGA6, ITM2B,
JADE2, KTN1, LARP1, LASP1, LDHB, LGALS1, LIPA, LOC100129361, LRRC47, LSM6, LSM7, LYPLA1, MAD2L1, MAGEA3, MAPKAP1, MARCKS, MARS1, MATR3, MCM3, MCM6, MIR1244-3, MRPL15, MRPL19, MRPL3, MRPL33,
MRPS28, MSMO1, MT1H, MT1HL1, MTA1, MTERF3, MTHFD1, NAA50, NACA, NACA4P, NAE1, NARS1, NBPF10, NBPF15, NMI, NOP53, NPM1, NT5C2, NT5E, NUCKS1, OAZ1, OLA1, P4HB, PABPC1, PABPC3,
PABPC4, PBK, PBX3, PCBP1, PCLAF, PCNA, PDCD10, PDCL3P4, PDIA6, PEG10, PEPD, PGAM1, PGK1, PHB2, PHC2, PIR, PKIA, PKM, PLBD1, PLP2, PMPCB, POLR2H, PON2, POPDC3, PPA1,
PPA2, PRDX6, PRIM1, PRPS2, PSMD1, PSMG1, PTGES3, PTMA, PTMAP5, PTP4A2, PTPRO, PTTG1, RAB32, RACGAP1, RAD21, RAN, RBBP8, RECQL, RFC4, RLIM, RMDN1, RNASEH2A, RPL10A, RPL13A, RPL13AP6,
RPL22, RPL26, RPL3, RPL41, RPS8, RPS9, RRM1, RRM2, RTN4, SCD, SDCBP, SEC11A, SEPTIN2, SERBP1, SERPINB6, SETP4, SFXN1, SH3BGRL, SHCBP1, SLC25A13, SLC25A24, SLC7A5, SMURF2, SNRPB2, SOD1,
STC1, STRAP, SUMO4, SYNCRIP, SYPL1, TARS1, TBCA, TCEAL9, TM4SF1, TMEM158, TTK, TUBA1B, TUBA1C, TUBB, TUBB3, TUBB4B, TUBB6, TXN, TXNL1, TYMS, UAP1, UBE2V2, UBQLN2, UBR7, UGCG,
UQCRFS1, VDAC1, VDAC3, VIM, XPOT, YARS1, YWHAQ, ZNF706, ZWINT
